Silenced gene: RNF207
Species: Homo sapiens
Database: CM4AI KOLF21J CRISPRi Gene Perturbation Atlas, Harmonizome

Up-regulated genes (240):
TMEM235, FBXL8, TBC1D9B, OR2AG1, MS4A5, ORM2, HSPA14, CCR10, CCDC89, C7orf33, CFAP65, NDST4, MYL6, CBY2, ZMYND15, EDAR, UNC45B, SIX3, TCN1, GNAT3, STRADB, LCMT2, UBE2T, IL36R, PEX6,
TTC7B, SOX14, SHISA8, CEP135, TMCC3, CSF1R, RS1, AMER2, MYOM2, LY6H, DHX36, CALHM4, RABEP2, SNRPC, PPP4C, CREB3L3, ZNF366, NCCRP1, CDC25C, ATP13A5, HIGD2B, GRB2, TMEM177, NGEF, NHERF4,
MGAT4D, GLT6D1, CYP4A22, TMEM120A, DLX4, NSD1, TRMT5, EFCAB9, RPS8, ABO, LPAR5, RAB7B, MRPL14, CFHR3, ALX3, MMP12, B3GNT6, C4BPA, PCNP, GH1, INHBE, SLC9A2, NYAP2, GALNT9, PAX6,
TMEM151A, NOL7, HSD17B13, MTUS1, NPIPB7, MRPS21, PDCD6IP, PAPOLA, PPP1R3A, DLK2, FAM240A, UBA7, TGM1, PLEKHS1, TRIM31, GABRA1, ASCL1, DNAJC22, TMPRSS4, IRX4, TMEM119, LURAP1L, TEX36, OR9Q1, TSPEAR,
CLEC18B, GDF9, MYH13, RPL34, SMIM31, CARD11, VN1R1, H1-3, IL17B, PGC, LAIR1, VDAC1, RPL27, IRAG2, NDRG1, CLSPN, CHRNA6, RGPD3, MCM8, CTSF, ADCY10, BFSP2, CXorf65, SPEGNB, GSTP1,
KCNA6, OR2A1, HDGF, CDKN2A, SRRM1, UBL7, GLO1, B4GALNT1, SIX6, PGR, OR2B6, GATA4, GPR35, PEX19, TSR1, ACSM5, CYP19A1, MAEL, RUFY4, SEC62, ZNF467, PDC, STARD6, TNFSF12, SLC17A7,
RNF113B, APEX1, OOSP1, CLEC3A, NPC1L1, GTPBP8, PTMA, NPAS4, ACOT1, TMPRSS3, ADAMTS3, GXYLT2, OIT3, SI, ETHE1, FGGY, OTUD7B, RNF138, MIA, THSD8, HDC, CHURC1, B3GNT9, OASL, OR6J1,
CYP4F12, SPINK4, TWF2, WNT4, SLC39A4, LMOD3, IGF2BP3, ATAD2B, CCDC78, ZNF503, SCGB2B2, ADCY4, DIS3L, TUBB4A, SERPINC1, PRDX1, SERPINE3, CALR3, MROH5, GPR150, ZFP14, RAC3, UTS2R, C1GALT1C1L, CARD18,
ASB14, OPA3, MIP, SDCBP2, NHLRC2, RAG2, NIT2, SLCO1B3, B3GNT2, ZBTB42, EMX2, MCM3, DSC2, GTF3A, GK3, SFRP5, SRARP, SLCO2B1, ZNF75A, DPRX, TCIM, APOBEC4, CES4A, LGALS7B, AGAP2,
CRYGA, RPL21, RNF112, E2F1, NLRP3, CPHXL2, MORN5, ZP2, COPZ2, TMEM218, SOSTDC1, RFNG, CD34, PLEK2, FUT4
